Organism: Homo sapiens
Source: Enrichr library LINCS L1000 Chem Pert
Set type: genes differentially expressed after treatment with a drug or compound
Resource: https://clue.io/

Up-regulated or higher (44):
FADS1, BPIFA1, P4HTM, KIAA0753, MAL, KRT18, CD55, XIST, DEFB1, DEGS1, S100A9, TIPARP, PDZK1IP1, FHOD3, PCSK6, GATA3, XPO7, IRS2, HMGCS1, LDLR, PRUNE2, TACSTD2, CPD, SYBU, SLPI,
PPL, MITF, FGFR2, RETREG1, FASN, DHCR24, CYB5A, TRIM2, CSTA, LCN2, GDF15, ME1, CST6, TFF3, BEX1, CD9, HSPB8, IGFBP2, ASS1

Down-regulated or lower (46):
- LMO2 (LIM domain only 2)
- MEF2C (myocyte enhancer factor 2C)
- IFRD2 (interferon related developmental regulator 2)
- GJA1 (gap junction protein alpha 1)
- ITM2A (integral membrane protein 2A)
- CHI3L2 (chitinase 3 like 2)
- HPGD (15-hydroxyprostaglandin dehydrogenase)
- KLF10 (KLF transcription factor 10)
- ZIC1 (Zic family zinc finger 1)
- ZEB1 (zinc finger E-box binding homeobox 1)
- AKR1C1 (aldo-keto reductase family 1 member C1)
- AKR1C3 (aldo-keto reductase family 1 member C3)
- SRPX (sushi repeat containing protein X-linked)
- TSPAN7 (tetraspanin 7)
- FABP5 (fatty acid binding protein 5)
- AKR1B1 (aldo-keto reductase family 1 member B)
- AKR1C2 (aldo-keto reductase family 1 member C2)
- ID1 (inhibitor of DNA binding 1)
- NLRP2 (NLR family pyrin domain containing 2)
- ANXA1 (annexin A1)
- TM4SF1 (transmembrane 4 L six family member 1)
- PDE4B (phosphodiesterase 4B)
- RHOBTB3 (Rho related BTB domain containing 3)
- FHL1 (four and a half LIM domains 1)
- FOLR1 (folate receptor alpha)
- GGH (gamma-glutamyl hydrolase)
- CAV1 (caveolin 1)
- SMAD1 (SMAD family member 1)
- LMO4 (LIM domain only 4)
- TPBG (trophoblast glycoprotein)
- ICAM2 (intercellular adhesion molecule 2)
- SDC2 (syndecan 2)
- VGLL4 (vestigial like family member 4)
- CTSZ (cathepsin Z)
- MRPL15 (mitochondrial ribosomal protein L15)
- LMNB1 (lamin B1)
- APP (amyloid beta precursor protein)
- BTG3 (BTG anti-proliferation factor 3)
- H4C3 (H4 clustered histone 3)
- NR2F1 (nuclear receptor subfamily 2 group F member 1)
- CD34 (CD34 molecule)
- MPPED2 (metallophosphoesterase domain containing 2)
- AKR1B10 (aldo-keto reductase family 1 member B10)
- G0S2 (G0/G1 switch 2)
- FABP4 (fatty acid binding protein 4)
- ID3 (inhibitor of DNA binding 3)

Set: LJP007 MCF7 24H-sutent-3.33
